Organism: Rattus norvegicus
Source: Enrichr library DrugMatrix
Set type: genes differentially expressed in rat or human cells and tissues after a compound
Resource: https://ntp.niehs.nih.gov/drugmatrix/

Up-regulated or higher (327):
Aadac, Abat, Abca8a, Abcc2, Acadl, Acly, Acox1, Acss2, Adipor2, Adora3, Agxt2, Aif1, Aifm1, Akap4, Akr7a3, Alpk3, Ang, Apcs, Apoa1, Apoa5, Apoe, Araf, Asgr1, Asic3, Asxl1,
Atp5f1a, Atp5mc1, Atp5mc3, Atp5mf, Atp6ap2, Atp6v1h, Atraid, B3gnt7, Banf1, Bckdhb, Bet1, C1qa, C4bpb, Ca3, Calm2, Canx, Capn15, Cd74, Cdc42, Cdc50a, Cdh17, Cdo1, Ces1c, Cfi, Chdh,
Chmp5, Chpt1, Cisd1, Clns1a, Clpx, Cltc, Cmbl, Cnn3, Comt, Cops9, Coq3, Cox18, Cox19, Cox7b, Cpb2, Cr1l, Crot, Csf3, Ctsh, Ctsl, Cxcl12, Cyp2c11, Cyp2j3, Cyp3a18, Cyp4f6,
Cyp7a1, Dab2ip, Dapk1, Dars1, Dcxr, Ddc, Derl1, Dnajc3, Dnase1l3, Uox, Dpp4, Dus1l, Dusp2, Eef1b2, Ei24, Eif2s1, Eif2s2, Eif4g2, Eif5, Eif5b-ps1, Emc3, Ephx2, Faap24, Fabp1, Fabp7,
Fads1, Fam111a, Fam91a1, Fam98a, Fbp1, Fbxw5, Fetub, Fgb, Fh, Fmc1, Fth1, G6pc1, Gbe1, Gc, Gch1, Gckr, Ghdc, Gjb1, Glod5, Gne, Gnmt, Gnpnat1, Gpn1, Gsta2, Hacl1,
Hao2, Hmga2, Hnrnpm, Hp, Hsbp1, Hspa5, Ibsp, Id2, Idi1, Ilk, Immt, Inhbe, Inmt, Insig2, Itih3, Itpa, Ivd, Kank1, Katnbl1, Kcna2, Kcnt1, Kmt2b, Kynu, Lage3, Lamtor2,
Ldha, Ldhal1, Lipc, Lman1, Lmbrd1, LOC120101643, LOC685548, Lrpprc, Luc7l2, Lypla1, Lypla2, Manf, Maob, Map2k5, Mat2b, Me1, Med1, Mgat3, Mmp2, Mogs, Mrpl17, Mrpl41, Mrps30, Mrps5, Mrps7,
Mtarc2, Mtch2, Mtus1, Myd88, Nae1, Nap1l4, Ndufaf8, Ndufb7, Ndufs2, Ndufv2, Nek7, Nfe2l2, Nlgn2, Nlrp6, Nme1, Notch2, Nptxr, Nqo1, Nubp1, Oaf, Osbpl9, Osgin1, Otc, Pabir1, Pah,
Papss1, Pbld1, Pccb, Pck1, Pdia4, Pecr, Perp, Pfdn5, Pgam1, Pgap6, Pkd2, Pld2, Pola2, Pon1, Popdc2, Ppa1, Ppcs, Ppp1cc, Ppp1r3c, Prdx1, Psma2, Psma5, Psma6, Psmb2, Psmb3,
Psmb7, Psme2, Psmg1, Pyroxd2, Qprt, Rab11a, Rab38, Rab5if, Rai14, Rarres2, RGD1564906, RGD1565889, Rnf19a, Rpl21, Rpl23, Rpl32, Rpl39, Rpl6, Rps15, Rps19, Rps20, Rps3a, Rps5, Rps8, Rpsa,
Rrp7a, RT1-Da, Sar1b, Scn4a, Scp2, Sdcbp, Sdf4, Sdhd, Sec11a, Sec23b, Selenof, Selenoh, Selenop, Sephs2, Serpina10, Serpini2, Shmt2, Skic8, Slc34a2, Slc38a4, Slc7a12, Slco2b1, Smad5, Snw1, Sod1,
Sparc, Spon2, Spp2, St3gal6, Stac3, Stat3, Stmp1, Stt3b, Sub1, Sult1b1, SULT1C1, Sult2a1, Tacr1, Timm8a1, Tln2, Tmem150a, Tmem183a, Tmem97, Tmub1, Tnf, Tprg1l, Tram1, Trap1, Trnt1, Tsc22d1,
Tspan12, Tspan31, Ttc13, Tubb4b, Ugp2, Ugt2b15, Ung, Upb1, Uqcc2, Uqcrc2, Uqcrh, Urah, Urod, Uso1, Vdac2, Vdac3, Vkorc1, Vom2r40, Vps29, Vps51, Vtn, Wfdc2, Xpo7, Yipf5, Zfand6,
Zfhx4, Zfp36l1

Down-regulated or lower (273):
Abcb11, Abcc6, Abhd14b, Acaa2, Acadvl, Acox2, Acsl4, Adh1c, Ahcy, Ak3, Akr1c14, Akr1d1, Alb, Aldh3a2, Aldh6a1, Amfr, Ammecr1l, Ankrd46, Anp32a, Apoa2, Apoc1, Arf5, As3mt, Asgr2, Tat,
Atp5f1d, Atp5mc2, Azgp1, Baat, Bach1, Bkgd, Bri3, Bsg, Btbd2, Bzw1, C3, C4bpa, C9, Cavin3, Ccdc47, Ccl6, Cd14, Cd302, Cd63, Cdh1, Cdip1, Cdkn2c, Cebpa, Cela1, Ces1e,
Churc1, Cib1, Clk4, Clu, Cmc1, Cnpy3, Col18a1, Cops4, Cops6, Copz1, Cp, Cpn1, Cpt1a, Creg1, Csad, Csde1, Ctdsp1, Cth, Cul3, Cyb5a, Cycs, Cyp1a2, Cyp2a2, Cyp2c22, Cyp2c6,
Cyp2e1, Cyp3a23-3a1, Desi2, Dgat2, Dguok, Dmgdh, Dnaja2, Dpys, Ebp, Eci3, Eef2, Eif4a1, Emc2, Esd, Etfb, Ethe1, F10, F5, Fah, Fahd2a, Fbxo9, Fcgrt, Fcna, Fmo5, Furin,
G0s2, Galnt11, Gamt, Gda, Gdf15, Glul, Glyatl2, Gstm1, Gys2, Haao, Hadh, Hand1, Hbs1l, Herpud1, Hpn, Hprt1, Hrg, Hsd17b2, HSD3B, Hspa8, Iah1, Icam1, Igfbp2, Ipo7, Itih4,
Kdelr1, Kgd4, Khk, Klf9, Pnp, Klkb1, Lamp2, Lamtor1, Lamtor4, Larp4b, Lias, Lrp1, Lrpap1, Lsr, Mag, Masp2, Mat1a, Mgat4b, Mgst1, Mif, Minpp1, Mpc1, Mrfap1, Mrpl53, Mrps12,
Mrps24, Msmo1, Msrb2, Mtarc1, Myadm, Ncl-ps1, Ndufb5, Ndufb8, Nedd4, Ninj1, Nme2, Nme3, Nnt, Npm1, Nr1h4, Nr1i2, Nrep, Nsdhl, Nupr1, Oxa1l, Pacc1, Papss2, Pdia3, Pdia5, Pemt,
Pgls, Pigr, Plbd2, Plg, Pmpca, Pmvk, Pnpla2, Pold4, Polg2, Polr2i, Pon2, Ppif, Prdx2, Prdx4, Prelid1, Proc, Prodh2, Prph, Psma1, Psma4, Psmd6, Psme1, Ptgr1, Pts, Pttg1ip,
Puf60, Rbis, Rbp1, Rcbtb2, Rcl1, Rdh11, Rdh16, Reep6, Retsat, RGD1563521, RGD1565157, Rhoa, Rida, Rnase4, Rnasek, Rnf10, Rnf5, Rnpep, Rpl10, Rpl10a, Rpl12, Rps11, Rps17, Sc5d, Sdf2l1,
Sds, Serpina3c, Serpina3m, Serpina3n, Serpind1, Slc10a1, Slc25a10, Slc27a2, Slc2a2, Slc37a4, Slc38a3, Slc66a2, Slpi, Smim14, Srd5a1, Srm, Srrm2, Stap2, Stard10, Sult1e1, Swi5, Sypl1, Taldo1, Tbca, Tcp1,
Tm4sf4, Tmed9, Tmem14c, Tmem176a, Tmem205, Tmem223, Tmt1a, Tnfrsf9, Tns1, Trim28, Tsku, Tst, Txn1, Txndc12, Txnip, Ube2b, Ubl3, Ubr7, Wbp1l, Wbp2, Wdr11, Zeb1, Zfp354a

Set: Allyl Alcohol-16 mg/kg in Saline-Rat-Liver-0.25d
